CHGB
Homo sapiens, Harmonizome dataset CM4AI KOLF21J CRISPRi Gene Perturbation Atlas

chromogranin B. This gene encodes a tyrosine-sulfated secretory protein abundant in peptidergic endocrine cells and neurons. This protein may serve as a precursor for regulatory peptides. [provided by RefSeq, Jan 2009] (NCBI Entrez Gene Database, 1114)

Set type: gene perturbation
Association: gene-gene perturbation associations by differential expression of gene A following perturbation of gene B
Measurement: gene expression by RNA-seq

Increased expression (279):
COX6B1, PROKR1, HEATR9, ARPC1B, TRIM17, UGT1A8, ADAMTS15, SERPINE1, OSGIN1, UNC13C, SLC4A9, UPB1, ERN2, TMEM191C, TMEM191B, SLC6A3, DNAJC5G, GRHL3, TUBA3D, TLE6, SLC35D3, SCRG1, LIPC, HHEX, FPR3,
KLHL35, NTRK2, TMEM141, MYT1L, GGCX, COL20A1, CD274, OR2AG1, TMEM100, SMIM5, CRX, LRRIQ4, SPINK14, LRRC63, MUC20, MMP28, ATOH7, CORO6, AVP, ZFAND5, LGALS2, MYO1A, CYP27B1, RGPD4, TMEM217,
TMEM70, KCNJ9, LILRB3, FAM86B2, ADAD2, HECTD4, MID1, PECAM1, LYZL6, ADGB, HAS1, ADAMTSL2, BSX, BHLHE40, TDRD1, LVRN, LOC124905976, NIBAN3, ARSL, MISP3, MRTFA, RAG2, LRRC75A, AVPR1B, ZNF524,
CCER2, LDB3, SPEM1, STMN4, FIMP1, APOBEC3H, SGO2, GRAMD2A, LORICRIN, SAXO3, SPATA31G1, FAM90A11, ACKR5, SPMIP9, SPATA31H1, TEX53, THSD8, FAM240C, STRIT1, AGA-DT, NOTCH2NLB, CPHXL, SPACDR, ABCC11, IFIT1B,
CDKN2A, PRR4, PIWIL2, FAM186A, C1QTNF1, ZNF257, RUNX3, AWAT1, IL4, OR2AT4, PTP4A1, IL31RA, AGT, DAO, GSC, TACR2, PLB1, PIRT, BDKRB2, MIOX, ACTL6B, L3MBTL2, BHLHE41, DYNLRB1, MS4A5,
WDR93, FRK, OR2D3, SPAG4, MTMR11, CYB5A, CRLF2, CCDC159, LCN2, PRM1, ERICH6B, INHA, HPX, F2RL2, TPSB2, C11orf16, SLC29A2, HCLS1, FOXE1, LMOD2, ISL1, LIME1, HSPA1L, PTGIR, CCL25,
KCNK9, SRRM5, EDN1, SUPT20HL2, LCNL1, GANC, ADGRA1, MAMDC4, SPATA31A1, CRYBB2, CXCR6, PKHD1L1, ANKRD63, PCDH17, RGCC, PHF3, GFY, NAT1, RASA4, OSR1, ESPNL, ABI1, ARHGAP40, ADAM11, CXorf49C,
VPS13D, SLC36A2, VMO1, GCNT3, OR52N1, MYADML2, BCL2L15, P2RX3, FBXO42, MLIP, TEX12, SIRPD, GDPD4, AGAP5, INPP1, TPTE2, GPR68, ATP10B, CA5A, IDI2, CISH, PTCH2, NPIPB15, TGM1, GALNT9,
CYP2W1, KCNH3, LAMP5, LRRC74B, LOXL4, ROM1, MST1, PITX2, FOXG1, AZU1, TICAM2, SLCO1C1, CCNO, AGBL1, C17orf100, TGM2, ADAM29, CPT2, PGM5, TRAM1L1, PIK3C2G, RDH16, CARNS1, CFAP54, BOLL,
MAGEB17, KPNA7, NHERF2, SLC22A6, DCAF12L2, ABCA4, NMUR2, EMCN, ZNF804A, MAPK11, PSORS1C1, EBI3, GPR78, NKD2, NUTM2A, DDX53, SUN2, STMND1, SLC10A4, POU3F2, NFE2L3, RMND5B, NIT2, APBB1, NT5M,
RAB1A, PGF, ARHGEF37, NLRP2, PCSK1N, PDZD8, SNRPA, MED28, SPTBN1, CAMK2N1, FHDC1, SAT2, ZNF830, BAG3, BZW2, IL10RB, COPB2, ILF3, RALGAPA1, RSKR, SMG8, STEAP2, F8A1, PLXND1, FLOT2,
FAM222B, WEE1, SIGMAR1, RARG

Decreased expression (119):
RGPD6, NDUFAF2, RDH5, VAC14, BCAM, TBCEL, RGN, RSU1, CLDN19, EIF4ENIF1, CDK5RAP2, PLEKHJ1, RERG, SLC10A1, MYEF2, DPPA2, PODNL1, ZSWIM3, DHRS1, SLIT2, NHEJ1, MRPL52, SHLD2, SELENBP1, THEMIS2,
IRAK1BP1, NIPSNAP3A, ACTN4, ZNF287, CPN1, ECEL1, PGCKA1, FAM167B, EVA1A, TNFRSF10A, EEF1AKMT3, PCYT2, MALL, TAC1, SPDYE10, PYCR2, SRM, ZNF28, DNAAF4, HSD17B7, RCBTB1, TGFB3, CCDC62, OR1F1, PDE6C,
PON1, MEP1B, OR2A12, PRB2, CD7, LECT2, GOLGA6L7, CFAP100, GABRR1, NPIPA6, CCDC184, SNCB, SPMIP3, ENO3, NICN1, IL12A, AGBL4, GREM2, CUBN, FAM181B, TRIM50, CLEC2L, MS4A12, SEC14L6, SMTNL1,
EPS8L2, TOX4, PDE4DIP, DDX59, KIAA1143, CARD11, RPL6, CTH, IER5, SCIMP, TIGD6, C17orf78, FNDC5, MANSC1, RTP1, YPEL4, CCDC60, NUDT9, TEF, COL16A1, ERP44, FYRD1, PLEKHG5, ECHDC1, POLR3K,
DNAJC21, SLC15A3, FBXO2, HSPA2, LIMCH1, H4C3, UBE2Q2, TNFRSF1A, BTN3A2, CPM, APOBEC3B, SULT1C2, SAXO2, MED19, ZNF44, TMEM115, IGSF10, ESCO2, MITD1
